# Plasmodium berghei ANKA_mouse_brain (Balb/C mice)_GDS3145_microbe:198

Organism: Mus musculus
Source: Enrichr library Microbe Perturbations from GEO
Set type: genes differentially expressed after infection
Resource: http://www.ncbi.nlm.nih.gov/geo/

Up-regulated or higher (326):
Park7, Vsnl1, Gm10709, Aco2, Resp18, Ndufs1, Map2k1, Gm6402, Dync1h1, Srp9, Ptprf, Ddx1, Rpl13, Rnf181, Bnip3, Morf4l1-ps1, Meis2, Gria1, Sdhaf4, Dusp1, Ly6h, Bex3, Snca, Rgs17, Rps5,
Atp5mc1, Tle5, Sgk1, Scg2, Ndufa5, Ndufa13, Selenow, Macroh2a1, Btg2, Mapk10, Gm13430, Rpl41, H2-D1, Gm16374, Irgm2, Amph, Ndufa2, H2-K1, Rtn1, Srp19, Mdh1, Rpl31-ps17, D430019H16Rik, Hsp90aa1, Pisd,
Rpl35a, Rpl10a, Prdx2, Vcp, Mobp, Ndufb5, Ly6a, Psme1, Marchf7, Atp1a2, Penk, Gm4076, Kifc2, Gstm5, Aplp1, C78339, Ndufb8, Rps23, Nme2, Bex2, Sptbn1, Caln1, Klf9, Atxn10, Camk2g,
Snrpn, Mcts1, Gria2, Psma5, Lgals3bp, Celf4, Rps17, Malat1, Rpl3, Rcan2, Sptan1, Mt3, Prom1, LOC100044627, Timm17a, Ppia, Sh3bgrl3, Uba52, Nedd8, Cep19, Tmx2, Ddx3x, Gsk3b, Mtres1, Polr2g,
Gm10335, Arpc3, Homer2, Rpl38, Pfdn2, Idh3g, Strn4, Mtch1, Cox6b1, Bcl11b, Dnajc8, Rasal2, Psme2, Itm2c, Dctn3, Ndufv2, Tgtp1, Kcnma1, Cmas, Gstp1, Nptn, Tob1, Irgm1, Rpl37a, Ndrg4,
Scn8a, Cox6c, Tuba1a, Psmb10, Pomp, Rpl31-ps12, Ndufa3, Acat2, Rps16-ps2, Stard7, Mycbp2, Thy1, Ndufb7, Rplp1, Rps24, Rab33a, Cox8a, Cox7a2, Tac1, Ifi47, Pcp4, Nrgn, Sdhb, Ndufb3, Rpl37rt,
Rpl11, Gm5805, Ttc3, Eef1b2, Rasl11b, Dynlt3, Sparcl1, Gm5526, Rps6-ps4, Igtp, Slc25a4, AW112010, Scg3, Gm9790, Tceal9, Gng3, Nsfl1c, Mrpl39, H2-T23, Tuba1b, Wdr6, Slc25a3, Cox5b, Cdc42se2, Ly6c1,
GM3601, Arpp19, Snhg11, Gaa, Peg3, Pam16, Uqcr11, Rps4x, Serf2, Uqcrb, Ndufs2, Ndufs6, Ndufa1, Gap43, Atp5pd, Rpl36al, Gm3373, Nudc, Rpl21, Ndufs5, AY036118, Nfkbia, Eif4h, Kcna1, Emc2,
Nme1, Scamp1, Ndufv1, Brk1, Tpi1, Rpl4, Gm11702, Rpl13a, Clta, Mrfap1, Snrpd2, Gm12191, Ubb-ps, Rpl23, Ndufb9, Astn1, Nkiras1, Mdh2, Plppr4, Gm12508, Pld3, Gbp2, Rpl36a, Pgk1, Snhg8,
Gprasp1, Arl3, Ndufc1, Psmb8, Ankrd33b, Rps8, Psma3, Rps29, Rpl14, Iigp1, Rpl27a, Rps14, Mup7, Bex1, Mif, Psmd1, Cox7a2l, Srsf5, Rps27a, Gabrb1, Stmn4, Fam81a, LOC100503055, Pdcd5, Ap1s1,
Elob, Ncdn, Rpl26, Aldoa, Kif21a, Nsg2, Rpl23a, Cfl1, Pde1b, B2m, Rpl8, Serpine2, Dbp, Atp5f1a, Ppm1g, Chgb, Sec62, Fkbp3, Ncor1, Ndufs8, Rrp1, Lynx1, C1qbp, Ppp2r1a, Tomm6,
Ap2m1, Mt2, Basp1, Luc7l2, Vti1b, Hmgcs1, Uchl1, Calm2, Cplx1, Stmn1, Meg3, Rps15, Fau, Ccnl1, Smim48, Pfn2, Bmerb1, Rhob, Rab6b, Saraf, Gm6788, Arpp21, Cntn1, Camkv, Fbxw7,
Myl6, Purb, Pcnp, Rab2a, Rps26, Rbfox1, Slc38a1, Gm8225, Cmpk1, Ifitm3, Susd4, Oxct1, Rell2, Gbp2b, Atp6v1d, Ero1a, Cbx6, Arhgdig, Nap1l5, Copg2os2, Ifit3, Septin3, Rps20, BC094435, Rpl6,
Rpsa

Down-regulated or lower (274):
Atp5mj, Abhd17a, Actg1, Agt, Ahcyl1, Aldoc, Amd1, Antkmt, Anxa5, Apod, Atp1b2, Atp1b3, Atp2b2, Atp5mc3, Atp5po, Atp6v0c, Atraid, Bhlhe40, Bsg, Btbd3, Btg1, Bzw1, C1qa, Ca4, Calb1,
Calm3, Calr, Camta2, Ca8, Cbln1, Cbln3, Cbx3, Ccn3, Ccndbp1, Ccni, Cd81, Cd9, Cdk2ap1, Cggbp1, Chchd2, Chn2, Cic, Ckb, Cldn10, Cldn5, Clstn1, Cltc, Clu, Cnih1, Cox5a,
Cryab, Csf1r, Csrp1, Cst3, Ctsd, Ctss, Cystm1, Dbi, Dhx15, Dnajb1, Drc5, Dusp14, Dusp6, Dennd11, Eef1a2, Egr1, Eif1, Eif4g2, Enpp2, Eps15, Erdr1x, Extl2, Fam107b, Fbxo33, Fcgr3,
Frmd6, Fth1, Fxyd1, Gabarap, Gabra1, Gabra6, Gabrg2, Gh, Gja1, Gjb6, Glo1, Glrb, Glud1, Gm10268, Gm12481, H3f5, Gm13363, GM20253, Gng13, Gpm6a, Gpm6b, Gpr37l1, Gps1, Gpx4, H3f3a,
Hba-a2, Hbb-b1, Herpud1, Hexb, Homer3, Hopx, Hpcal1, Hsd11b1, Hsp90ab1, Hspa5, Hspa8, Hspb1, Id1, Igf2, Igfbp2, Impdh2, Itm2a, Itm2b, Itpr1, Kcnab2, Kcnk1, Kctd12, Kif1a, Klf10, Klhl9,
Laptm4a, Lingo1, LOC100503721, LOC100504128, Lrrc58, Lxn, Ly86, Maged1, Manf, Map1lc3a, Map1lc3b, Map2, Mapk8ip1, Matr3, Mbnl1, Mbp, Metrn, Mid1ip1, Mlc1, Mpc1, Mpc2, Msmo1, Naca, Nckap1, Ndfip1,
Ndrg3, Nedd4, Neurod1, Nnat, Npc2, Npdc1, Nptx1, Nr3c1, Nr4a1, Nrep, Ntsr2, Nudt3, Oat, Oaz1-ps, Osbpl1a, P2ry12, Pcbp2, Pcp2, Pcsk1n, Pdia3, Pea15a, Pfn1, Pgam1, Pla2g7, Plekhb1,
Plekhb2, Pllp, Pltp, Pomc, Ppp1ca, Ppp1cb, Ppp1r17, Ppp1r3c, Ppt1, Prdx1, Prdx6, Prepl, Prkar1a, Prpf8, Psap, Psmd8, Ptgds, Pvalb, Rab3a, Rabac1, Rac1, Rack1, Rap1b, Reln, Rfk,
Rgs8, Rnase4, Rnaset2a, Rnd2, Rnf13, Rnf130, Rpl14-ps1, Rpl18, Rpl19, Rpl22l1, Rpl34, Rpl39, Rplp0, Rplp2, Rpn2, Rps10, Rps11, Rps15a, Rps21, Rps3, Rsrp1, S100b, S1pr1, Sbk1, Scand1,
Scd2, Schip1, Scrg1, Selenof, Selenop, Septin4, Serinc1, Slc16a1, Slc1a3, Slc38a2, Slc6a1, Sod1, Sparc, Spcs1, Spred1, Spred2, Ssu72, Stmn2, Sult4a1, Syt1, Syt11, Tagln3, Tcl1b3, Tecr, Thbd,
Timp4, Tmem176b, Trf, Trim32, Trp53inp2, Tsc22d1, Tspan7, Tspyl1, Tspyl4, Ttr, Ttyh1, Tyrobp, Ube2d3, Uqcrc1, Vamp2, Vim, Vtn, Wasf1, Wbp2, Xbp1, Ywhah, Ywhaq, Zbtb18, Zic1

Study: GDS3145
